Gene set: CPC006 JHUEM2 6H-niguldipine hydrochloride-10.0
Species: Homo sapiens
Database: Enrichr library LINCS L1000 Chem Pert
Set type: genes differentially expressed after treatment with a drug or compound
Resource: https://clue.io/

Up-regulated or higher (91):
ABCC8 ACVR2B ADH5 AGL ALDH3A2 ALOX5AP AOAH APOA1 ARMH3 ASRGL1 ASS1 ATG13 ATP11A ATP2B1 ATP9A B4GALT3 BEND5 BTF3P11 C2CD5 CACYBP CCL25 CD7 CDH3 CDHR1 CLTA
COG2 COL8A2 CROCC CTF1 CXCR5 CYP2W1 DCAF10 DDX52 DHRS12 DLEC1 DMTN DNAH9 DPT DRD2 DUSP1 EHD2 EIF1AX EPHA3 EPOR ERLIN1 ETF1 FGA FRY GNAI3 GRID2
HBB HFE HSPA1A HTR3A IPO13 JUN KAZALD1 KRT32 LINC00574 LYST MAIP1 MNAT1 NFIB NPAS1 NRSN2 NRTN OXA1L PLS3 PLXDC1 PLXNA1 PODXL POLR3F PRX RAP1GAP RFX1
RRAGA RUSF1 SLC22A5 SLC25A1 SLC27A3 SLC38A7 SNAPC3 SPN SRGN TCOF1 TERF2IP TRIM13 VAPB XPO7 ZNF839 ZP2

Down-regulated or lower (70):
TNFRSF11B ITIH4 HTR5A CCND3 MARCKS HOXA11 PRDX3 ABCF2 CEP97 CYB561 AHNAK PPP2R5D ISYNA1 ITGB4 RAB11FIP2 PIGH SERPINA6 ATRX CENPC TBPL1 CTSD CLN5 ABHD6 PATJ ATXN7L1
CD200 FAM13A GATA3 NALF2 ALDOA HOXD10 ABCA6 IGF2BP2 FPGS HBB TCF20 ABI2 HCG4B DPY19L2P2 ERN1 DUSP6 GPD2 IPO9 OLFML2B CCL5 ABCA5 COL11A2 CLEC16A AGK TDRD3
TCERG1 OPRM1 EHMT1 TMT1A WWC2 ARHGAP26 GZMK KCNS3 DIMT1 G3BP2 COPZ1 MAP7D1 DHRS9 KLF3-AS1 LOC1720 ATF7IP ACTL7A AK2 BNC2 CARMIL1
